CPC004 A375 6H-piplartine-10.0
Homo sapiens, Enrichr library LINCS L1000 Chem Pert

Set type: genes differentially expressed after treatment with a drug or compound
Resource: https://clue.io/

Up-regulated or higher (104):
AAK1, AASS, ABCD3, AGO2, ANGEL2, ANK1, ANKRD10, AP2S1, ARFGAP1, ARHGAP33, ARHGAP35, ARL6IP1, ATP2B3, ATP2C1, ATP5MJ, ATP6V0C, ATXN2L, AURKA, BCLAF1, BRF2, C11orf71, C2CD2L, C5, C6orf62, CALU,
CCDC59, CCDC6, CCNC, CCR9, CD44, CDKL3, CHD8, COPZ2, COX7C, CSNK1G1, DICER1, DNAJB4, DSG2, ELAC2, EN1, ERC2, ESR1, FOXC2, GAPDH, GDI2, GTF2E2, HEMK1, HNF4G, HOXB8, HSP90B1,
HSPH1, IFNA14, IGHM, IQCH, JPT2, KIF18B, LAMA1, LAMC3, LAP3, MELK, MPC2, NABP1, NFIB, NOLC1, NPEPL1, NPHP4, NPTN, NPTX1, NR0B1, NR0B2, NR3C1, NR3C2, NRIP3, NRL, ODR4,
OR10H2, P4HA2, PLSCR2, PLXDC1, PRCP, PRPF18, REEP4, RETREG2, RFPL2, SLC29A1, SMYD3, SOD2, SRGN, SUV39H1, SYNRG, SYTL2, TBC1D1, TCP11L1, TGFB2, TRAPPC3, TWF2, UBE2C, UTP14A, ZFAND5, ZNF430,
ZNF512B, ZNF586, ZRSR2, ZSCAN12

Down-regulated or lower (74):
- ANXA11 (annexin A11)
- APOBEC1 (apolipoprotein B mRNA editing enzyme catalytic subunit 1)
- KDM4B (lysine demethylase 4B)
- EGFR (epidermal growth factor receptor)
- DDX19A (DEAD-box helicase 19A)
- HS3ST1 (heparan sulfate-glucosamine 3-sulfotransferase 1)
- DRAM1 (DNA damage regulated autophagy modulator 1)
- GYS1 (glycogen synthase 1)
- NUS1P3 (NUS1 pseudogene 3)
- CASKIN2 (CASK interacting protein 2)
- RINT1 (RAD50 interactor 1)
- CD33 (CD33 molecule)
- EPAS1 (endothelial PAS domain protein 1)
- AP1M2 (adaptor related protein complex 1 subunit mu 2)
- HPCAL4 (hippocalcin like 4)
- AURKA (aurora kinase A)
- GAPDH (glyceraldehyde-3-phosphate dehydrogenase)
- ANKRD12 (ankyrin repeat domain 12)
- NRF1 (nuclear respiratory factor 1)
- RECK (reversion inducing cysteine rich protein with kazal motifs)
- RAB11FIP2 (RAB11 family interacting protein 2)
- ATP6V0E1 (ATPase H+ transporting V0 subunit e1)
- GATA3 (GATA binding protein 3)
- APC2 (APC regulator of Wnt signaling pathway 2)
- CLN3 (CLN3 lysosomal/endosomal transmembrane protein, battenin)
- BAHCC1 (BAH domain and coiled-coil containing 1)
- CDC14B (cell division cycle 14B)
- CCDC33 (coiled-coil domain containing 33)
- ADCY9 (adenylate cyclase 9)
- KIF14 (kinesin family member 14)
- ASB4 (ankyrin repeat and SOCS box containing 4)
- BABAM2 (BRISC and BRCA1 A complex member 2)
- ENPP1 (ectonucleotide pyrophosphatase/phosphodiesterase 1)
- ARHGAP25 (Rho GTPase activating protein 25)
- NALF2 (NALCN channel auxiliary factor 2)
- NOP14-AS1 (NOP14 antisense RNA 1)
- OXA1L (OXA1L mitochondrial inner membrane insertase)
- DYRK1B (dual specificity tyrosine phosphorylation regulated kinase 1B)
- IGF2R (insulin like growth factor 2 receptor)
- MAPKAPK2 (MAPK activated protein kinase 2)
- IGL (immunoglobulin lambda locus)
- COL8A1 (collagen type VIII alpha 1 chain)
- HEBP2 (heme binding protein 2)
- ZNF821 (zinc finger protein 821)
- EP300 (EP300 lysine acetyltransferase)
- USP6NL (USP6 N-terminal like)
- MFSD1 (major facilitator superfamily domain containing 1)
- CYP2A6 (cytochrome P450 family 2 subfamily A member 6)
- SSBP2 (single stranded DNA binding protein 2)
- CIB2 (calcium and integrin binding family member 2)
- WDR26 (WD repeat domain 26)
- FAT1 (FAT atypical cadherin 1)
- DHRS2 (dehydrogenase/reductase 2)
- BCAT1 (branched chain amino acid transaminase 1)
- ATP2B1 (ATPase plasma membrane Ca2+ transporting 1)
- DLEC1 (DLEC1 cilia and flagella associated protein)
- ATP6V1C1 (ATPase H+ transporting V1 subunit C1)
- MTERF3 (mitochondrial transcription termination factor 3)
- DSCR4 (Down syndrome critical region 4)
- ALDH7A1 (aldehyde dehydrogenase 7 family member A1)
- EHMT1 (euchromatic histone lysine methyltransferase 1)
- CD81 (CD81 molecule)
- CBS (cystathionine beta-synthase)
- LIPA (lipase A, lysosomal acid type)
- AZI2 (5-azacytidine induced 2)
- FCGBP (Fc gamma binding protein)
- TP53BP1 (tumor protein p53 binding protein 1)
- SESN1 (sestrin 1)
- HOXA6 (homeobox A6)
- ZNF83 (zinc finger protein 83)
- BMP3 (bone morphogenetic protein 3)
- BCR (BCR activator of RhoGEF and GTPase)
- APBB2 (amyloid beta precursor protein binding family B member 2)
- TMEM230 (transmembrane protein 230)
